Organism: Homo sapiens
Source: Harmonizome dataset CMAP Signatures of Differentially Expressed Genes for Small Molecules
Set type: small molecule perturbation
Association: gene-small molecule associations by differential expression of gene following small molecule perturbation
Measurement: gene expression by microarray

Increased expression (98):
ADAM23, ADAP2, AKAP8L, ALDH1L1, ARID4B, ATP6V0A2, ATP7A, BCAS3, BLTP1, BTN3A2, C14orf93, CA5B, CAMSAP1, CCDC40, CCDC71, CCL11, CDK20, CEP290, CEP295, CISH, CNGA1, CXCR2, CYTH1, DHRS2, DHX34,
DIMT1, DPF1, E2F4, ERAP2, ERCC4, ESRRG, ETV6, FBXL18, FGF18, FH, GPC3, GPLD1, GPR19, GRM8, HAP1, HOXB2, HPS6, HSD17B6, IDI2-AS1, IGHG1, ING4, INPP5B, KCTD13, KHSRP, KIF13A,
KIF21B, KIR2DL5A, LRP1, MAP3K8, MBD2, MED16, MMP3, MUC3A, NKTR, NOVA2, OASL, OCA2, OMG, OR1G1, OSBPL7, P2RX7, PADI4, PDLIM3, PLCH1, PLSCR2, PPIL2, PRKCQ, PRPF18, PSMB1, RAB30,
RAB3IL1, RAD51B, RBMS2, RCVRN, RND1, RNF6, RUFY3, RUNX1, SEMA6D, SIRAL2, SLAMF7, SLC16A4, SNAPC4, SPOCK3, ST3GAL4, STK17A, STRN, TASL, TBC1D30, TBKBP1, THSD4, TMPRSS4, ZNF141

Decreased expression (100):
- EDIL3 (EGF like and discoidin domains 3)
- CHRDL1 (chordin like 1)
- LRRC61 (leucine rich repeat containing 61)
- GPRIN2 (G protein regulated inducer of neurite outgrowth 2)
- HOXA7 (homeobox A7)
- RELB (RELB proto-oncogene, NF-kB subunit)
- ARMCX4 (armadillo repeat containing X-linked 4)
- BAHD1 (bromo adjacent homology domain containing 1)
- IFI44L (interferon induced protein 44 like)
- TNFSF15 (TNF superfamily member 15)
- RANBP17 (RAN binding protein 17)
- IL12A (interleukin 12A)
- GLS2 (glutaminase 2)
- NEAT1 (nuclear paraspeckle assembly transcript 1)
- WDR62 (WD repeat domain 62)
- DGKE (diacylglycerol kinase epsilon)
- KIFC1 (kinesin family member C1)
- DDX54 (DEAD-box helicase 54)
- BAAT (bile acid-CoA:amino acid N-acyltransferase)
- GJA8 (gap junction protein alpha 8)
- MT1M (metallothionein 1M)
- AK5 (adenylate kinase 5)
- SCNN1B (sodium channel epithelial 1 subunit beta)
- OTUD3 (OTU deubiquitinase 3)
- RPRM (reprimo, TP53 dependent G2 arrest mediator homolog)
- HLA-DMA (major histocompatibility complex, class II, DM alpha)
- STEEP1 (STING1 ER exit protein 1)
- SYNE3 (spectrin repeat containing nuclear envelope family member 3)
- PALM (paralemmin)
- IFT140 (intraflagellar transport 140)
- SLC25A28 (solute carrier family 25 member 28)
- SCIN (scinderin)
- SCGB2A2 (secretoglobin family 2A member 2)
- CD101 (CD101 molecule)
- RNF31 (ring finger protein 31)
- H2BC17 (H2B clustered histone 17)
- H1-6 (H1.6 linker histone, cluster member)
- USP19 (ubiquitin specific peptidase 19)
- TBX19 (T-box transcription factor 19)
- PGPEP1 (pyroglutamyl-peptidase I)
- SPEG (striated muscle enriched protein kinase)
- TOR4A (torsin family 4 member A)
- EDC4 (enhancer of mRNA decapping 4)
- MRNIP (MRN complex interacting protein)
- KLF3 (KLF transcription factor 3)
- CA5BP1 (carbonic anhydrase 5B pseudogene 1)
- AGMAT (agmatinase (putative))
- USB1 (U6 snRNA biogenesis phosphodiesterase 1)
- DEF6 (DEF6 guanine nucleotide exchange factor)
- OVGP1 (oviductal glycoprotein 1)
- AKR1B1 (aldo-keto reductase family 1 member B)
- FAM53B (family with sequence similarity 53 member B)
- ATF3 (activating transcription factor 3)
- PKD1L1-AS1 (PKD1L1 antisense RNA 1)
- RNF122 (ring finger protein 122)
- HMOX1 (heme oxygenase 1)
- FBRS (fibrosin)
- PLAC8 (placenta associated 8)
- UNKL (unk like zinc finger)
- STARD13 (StAR related lipid transfer domain containing 13)
- PDE6C (phosphodiesterase 6C)
- ACADSB (acyl-CoA dehydrogenase short/branched chain)
- FADS2 (fatty acid desaturase 2)
- PDE12 (phosphodiesterase 12)
- MINDY1 (MINDY lysine 48 deubiquitinase 1)
- KRT15 (keratin 15)
- HSD17B8 (hydroxysteroid 17-beta dehydrogenase 8)
- IL7R (interleukin 7 receptor)
- SETD1A (SET domain containing 1A, histone lysine methyltransferase)
- DDN (dendrin)
- LYPLA2P1 (LYPLA2 pseudogene 1)
- MICOS10P1 (MICOS10 pseudogene 1)
- FUT1 (fucosyltransferase 1 (H blood group))
- CXCL3 (C-X-C motif chemokine ligand 3)
- PLA2G1B (phospholipase A2 group IB)
- MAFG (MAF bZIP transcription factor G)
- NPFFR1 (neuropeptide FF receptor 1)
- HYMAI (hydatidiform mole associated and imprinted)
- DENND2B (DENN domain containing 2B)
- CPNE7 (copine 7)
- CATSPERZ (catsper channel auxiliary subunit zeta)
- CINP (cyclin dependent kinase 2 interacting protein)
- PRSS53 (serine protease 53)
- WNT10B (Wnt family member 10B)
- C3 (complement C3)
- LAX1 (lymphocyte transmembrane adaptor 1)
- MMP2 (matrix metallopeptidase 2)
- CEP131 (centrosomal protein 131)
- SEC61A2 (SEC61 translocon subunit alpha 2)
- PORCN (porcupine O-acyltransferase)
- TSC22D4 (TSC22 domain family member 4)
- ZNF778 (zinc finger protein 778)
- SEMA7A (semaphorin 7A (JohnMiltonHagen blood group))
- MGP (matrix Gla protein)
- CAPN15 (calpain 15)
- SLC25A21 (solute carrier family 25 member 21)
- USP18 (ubiquitin specific peptidase 18)
- MNMIP1 (manchette microtubule inner protein 1)
- URGCP (upregulator of cell proliferation)
- OR7E47P (olfactory receptor family 7 subfamily E member 47 pseudogene)

Set: CP-690334-01-4561
